Set: Tadalafil_MIA PaCa-2
Species: Homo sapiens
Database: Harmonizome dataset Tahoe Therapeutics Tahoe 100M Perturbation Atlas
Description: Tadalafil perturbation in MIA PaCa-2 cell line (Tahoe Therapeutics)
Set type: drug perturbation
Association: gene-drug perturbation associations by differential expression of gene following drug perturbation
Measurement: gene expression by RNA-seq

Increased expression (100):
NFAT5 DST RASSF8 TP63 FMNL2 PTMA DLG1 EFNA5 TSC22D1 RPL35A RPS19 IL1RAPL1 ZNF292 PIAS2 MLLT10 RPS6 CCNL1 WSB1 RPS12 TXNIP RPL36 PTK2 DPYD RBM39 CAPRIN2
RPS2 TANC2 RPS8 ENO2 RPL37A SPAG9 ADAM17 FNIP1 ERRFI1 PARD3 EPHA4 SEMA3C ZDHHC14 TTC28 RPL17-C18orf32 RPS3 RAD51B RPS23 VCL ESYT2 TOP1 PGAP1 COL5A2 ANKRD11 JMJD1C
CADM2 RPL23 TAF15 RPS29 TENT2 LGALS3 DYRK1A XPO1 WAC EPB41 RPS17 AKAP10 PRELID2 ARID4B SRPK2 PTBP2 SLK ERC1 RCOR1 B2M RPL19 KMT2C RPL31 SDK1 PHIP
IFI6 RBM26 RPS10 PICALM PNISR GNGT1 RREB1 RPS27 FHIP1A CD109 FAM13B FTL MNAT1 DCAF6 FAR1 ECPAS FNBP1L LPP PDE8A NCOR1 SEMA3A HELZ CAMTA1 OGT TRA2A

Decreased expression (100):
VIM TM4SF1 HSPA5 HSP90B1 TXNRD1 GAPDH EEF2 LOC112694756 SCD UBC LDHA ACTG1 HSP90AB1 AHNAK JUN ASAP1 HSP90AA1 CANX EMP1 HDLBP RAI1 ASAP2 TMSB4X SERPINB9 PHLDB2
SPRY4 ZMYND8 MACF1 BZW1 DYNC1H1 ZBTB38 WWTR1 TPT1 POLR2A TMSB10 GPRC5A CAPN2 PHLDA1 DNTTIP1 HSPA8 BIRC3 IQGAP1 FTH1 P4HB EZR SRGN EREG PRKDC PRRC2B RGS4
CDCP1 IGF2BP3 GCLM CALU NT5E KPNA4 NFE2L2 EIF4A1 APP ARF1 TNFRSF10D ZEB1 PODXL ANXA2 PARP4 ETS1 OSMR MYL12A EIF3A MYH9 ARL6IP1 TFPI CAVIN1 ERCC1 KRT18
PYGB HOOK2 LOXL2 SRRM2 RPS27A DDX5 ENO1 AHNAK2 SHC1 UAP1 TRIP12 S100A6 ITPR3 ANXA1 CFLAR CCT8 ITPR2 RRBP1 SLC25A36 SMURF2 NPAS2 AP2B1 BPTF GAN PRRC2A
